# CPC006 HA1E 6H-amiodarone hydrochloride-10.0

Organism: Homo sapiens
Source: Enrichr library LINCS L1000 Chem Pert
Set type: genes differentially expressed after treatment with a drug or compound
Resource: https://clue.io/

Up-regulated or higher (53):
NOTCH1 SRC RFX1 SSTR3 DNAH9 SPPL2B SNCA SLC30A10 ERC2 SQLE SRGN GUF1 CRY2 PRX SRPK3 SPINK2 SIKE1 PLS1 KAZN CCL25 SERPINB3 CLTA HDAC6 ABCA4 RNASEH2A
PLVAP HDGFL3 SPN COL1A1 POLR3F RGS5 HSD17B11 PLXNB1 SLC3A2 ITPR3 C5 ADH5 CHRDL1 PTK2B RIMS2 PLXDC1 POP5 PLXNA1 CA4 SLC22A1 SLC38A6 VAT1 CCDC144A RFPL2 PLSCR2
SLC29A1 BIRC3 SOD2

Down-regulated or lower (21):
ANKRA2, APMAP, ARID5B, BCL7A, CAPZA2, CCNC, CDC14B, CENPC, CHD3, EIF5A, ELK4, ELOC, ENPP1, ESR1, GNAS, GOLGA1, GORASP2, HLA-DRA, KBTBD2, RGS2, TMEM230
